Gene set: CPC006 HA1E 24H-16-hydroxytriptolide-0.08
Species: Homo sapiens
Database: Enrichr library LINCS L1000 Chem Pert
Set type: genes differentially expressed after treatment with a drug or compound
Resource: https://clue.io/

Up-regulated or higher (228):
EIF3J, ZNF492, PHC1, AOX1, MAP2K2, HERC6, AFF1, DCAF11, THRA, ARHGAP19, ENDOU, ITGA2B, RBFOX1, NOX1, SOX4, MAPKBP1, IGSF3, NOL3, KCNA10, HNRNPA3, IFT122, ABI2, NPHS1, TDRD3, KCND3,
ITGB4, PPIA, CYP1A2, TF, AGER, ZNF132, BNIP3, FERMT2, ADAMTS13, INVS, DIPK2B, NR0B1, SNX3, MT1G, DDX27, PPP2R3B, NRP1, ADCK2, ALDH3A1, METTL4, AP2S1, IFNA14, ECPAS, NPM3, NBR1,
LMX1B, SPICE1, IGFALS, LOC100170939, NTRK2, NPM1, ZBTB24, ITPK1, MPP3, RAB11A, DDB1, CCND1, TANK, SIGLEC8, SASH3, IER3IP1, JAK3, KCNA2, ITM2B, TAF6, JAG1, KCNQ2, CASP1, PTGES, KCNQ1,
IL12A, PMS2P3, PPFIBP2, PRPF18, KLK13, LZTS1, CLTB, APOA1, ZNF468, PTMA, APOBEC3A, PIH1D1, NRSN2, CMAS, PRKCI, OGT, NR0B2, KIF18B, TCF12, CHGA, CALU, NPAS1, INPP5D, NTRK3, INSL4,
MRFAP1L1, WASHC3, KERA, MTCL2, OLFML2B, IGFBP6, TGM2, MEIS3P1, LHCGR, WFDC8, NRTN, CASP6, KDM4A, UBR7, LILRB3, RPAP1, PRR14, UBE2C, DCSTAMP, CHMP1A, KRT16, ASAP2, TAPBPL, RETREG2, DIMT1,
ABI3BP, FGFR3, P4HA2, ESM1, RNF34, CACNA1I, CAPG, TCP10L, JUN, PTPRJ, BTN3A2, DSTNP2, IGHM, ALPK1, LILRA2, NOS2, IRF1, TIMM9, HACL2, LGR4, ARHGAP33, HSPG2, EID1, NR4A3, CDKN2A,
OR10J1, ALPG, SEPTIN6, GJD2, TADA3, IREB2, HUS1, PDZD2, LDLRAP1, IL1RN, CCND2, ARSD, ITGB5, EN1, LAMB4, TM9SF1, EI24, BCL7C, TBC1D31, DYRK2, MTOR, KCNA5, IMPG1, PLXNB2, AHCYL2,
MTMR7, CD84, HSPB6, NRXN2, TLE4, ULK2, NVL, KCNH4, TG, NCR3, DPT, ST8SIA3, MRPL24, PATJ, NRXN3, TBC1D1, SULT1E1, HUNK, C2CD2L, TMEM38B, RAB3GAP2, HBB, IFT81, COPS7B, TAF1A,
PRAMEF11, NOX4, PRR16, NPTN, ABHD6, KHSRP, TCP10L3, ATP5MJ, ENPEP, IL17RC, TLL2, CHD4, MAPRE3, PNP, SYNRG, KAZALD1, C6orf15, AK2, RBMS1, MFNG, EPS15, PCGF1, NPAS2, PRLR, NAP1L1,
CPOX, ITPR3, ATG3

Down-regulated or lower (220):
COASY, CISD1, DLGAP1, DNAH3, LRP10, DRD5, FOXO4, SMNDC1, ANKRA2, EIF4A1, CD28, NUS1P3, ARIH2, IQGAP1, GNG11, ATP2C1, ARNT2, DAXX, CAPRIN1, CALCA, GTF2A1, GADD45B, MNAT1, CBS, BLZF1,
ZNF10, GTPBP4, AOPEP, CREB3, PTPN1, JADE2, HIKESHI, PRDX6, FN1, DCT, SDHB, NGRN, FOXO1, ALAD, PSMC6, CSRP1, LINC01558, CACNG5, PRR7, PRR15L, EGFL6, AIM2, SLC38A6, CSGALNACT2, ITGB3BP,
CACNB1, MAPKAPK2, ESR2, EEF1E1, RFX5, KHDC4, DDX3X, FAM163A, FUBP1, DOK4, ATP8B4, CYP20A1, HOMER2, CACNA1A, IARS2, CROCC, CPSF1, TMCO1, AOX1, HROB, ERVMER34-1, FBXO5, EIF4E, CCDC25, ADM,
RAB11B, LSM5, GAPDHS, SMC4, TSPAN6, PSPH, DIP2A, TCERG1, MRPS2, ALMS1, EVA1B, ACTN4, ASCC3, CYP1A1, KLHL21, FBP2, BABAM2, ATP5MJ, TXNL4B, FTSJ1, EIF2AK1, MTDH, CDKN2A, CD47, BOP1,
EXOSC4, CHI3L1, DDX46, BCLAF1, HTATSF1, FLRT2, BECN1, CCL5, GTF3A, PYGL, ASB1, CD7, ARHGAP25, EML3, CNGB3, FGFR2, C22orf31, GOLGA7, DHRS2, DYNC2LI1, DCHS1, LAGE3, CLEC7A, SKIC2, UBE3C,
CLXN, B3GAT3, DENND3, PSMD9, COL4A6, VPS28, FBXL12, FAIM, PTK2B, GALNT6, CTNND1, MUC1, CEACAM5, PVRIG, ADCY10, IGF2R, AAK1, CA14, CCL18, BRD4, GRN, ADAM12, CRHR2, ELF5, ADAMTS2,
RTL10, AMBRA1, AGK, DHFR, UBE2J1, GET1, ATP6V1D, ELAVL1, GBX2, ACAP1, EGR4, EGR1, RITA1, AMPD3, SH3BP5, CUL4B, ABCA2, RECK, ANKRD36BP2, GTF2H5, COL1A1, APOC2, RALA, CENPC, CROCCP2,
ZMIZ1, ESRRA, CACNG4, FAM193A, DEGS1, PPARG, CLK4, JPT2, CCHCR1, FDPS, CHD7, BLMH, C2CD2, TP53BP1, HFE, CARHSP1, ADCY2, NOTCH1, PLOD3, CALML5, COL8A1, EIF1, TOR4A, CA12, CEP131,
HHEX, AP3S2, SIRAL2, CEP135, CASP3, ACAT2, CD86, SOX11, DENND4C, COL6A1, EPO, GNPDA1, EHMT1, RBM12B, NR1I2, ADAM11, CAMSAP1, CCR10, CALM1, FCER1G
